Gene list: A549 KI8751 100NM 24H
Species: Homo sapiens
Database: Enrichr library Sciplex Drug Perturbation Signatures 2025
Set type: genes differentially expressed after treatment with a drug or compound
Resource: https://jaspar.elixir.no/

Up-regulated or higher (500):
ERC1 SLC45A4 CAMTA1 PIBF1 CYP24A1 SLIT3 CRTAP PBX1 JADE3 PKM NOP2 AHCTF1 SLC22A3 KDM2A CHCHD3 LIMCH1 YWHAB PUM3 TOP2A MEF2A DCUN1D4 NME7 PRIM2 RBMS2 RNF13
BPTF E2F3 BARD1 RRP7A URI1 SIPA1L3 TUBB CLIP1 PIGU POGZ HSP90AA1 ESYT1 SF3A3 EP400 PPP1R21 RBM3 ERC2 TASP1 ACACA POLE PLP2 TMEM245 MYBL2 DHCR24 ANKRD40
RBM47 CHD3 SSH2 ADNP RAD18 RAD51B POLR1A GANAB NSD2 NASP SF3B3 DOCK1 CENPI RACGAP1 TGFB1 CADM1 WWP2 MVP PEX26 SLC39A7 CENPE MEGF9 FAM13A SLF2 CEP290
NRG4 CEMIP FANCI TPD52 RNFT2 ATL2 PROCR PMEPA1 YIPF4 DPYSL2 PALS2 DOCK10 TSC1 ARHGAP11B RPL38 ATAD2 USP4 RNF24 CDK17 PDE4D UIMC1 ECE1 PANK2 MREG PDE7B
NOP56 RBL1 GNPDA1 SNX6 CPNE8 IMMP2L PELP1 PTBP3 PHTF1 PDE7A PACSIN2 RPL8 NUP153 ZBTB38 FBXL4 RNF121 CENPK THUMPD2 RPL9 TMPO UBE3C RB1 GRAMD1A DCTN4 SURF4
AKR1C2 ILKAP LANCL1 NLN HNRNPH1 EPB41L1 POLR1B YWHAE RPS24 MACF1 FBXO11 RDX CAND1 PUM1 TRIP4 RFC2 SNRNP70 AAK1 TUT7 IGF2BP3 ZFR ADPGK USP37 SCLT1 WDR62
CTSD ODF2L TTC17 XPO1 MAML3 PSMD1 ARID4B UGGT2 PLD5 MYO1E NHSL3 NFIB BSG IGF2R MCFD2 SPICE1 DIAPH2 PLD3 USP48 CAPNS1 NFATC3 MRTFA GXYLT1 GINS1 SMU1
MANF MSH2 IGSF11 SH3RF1 RBM28 PABPC1 MAP2K1 EEPD1 TAOK1 RASSF3 NCAPD2 LAMA4 ARID1B POLK TTC1 TPI1 WDFY2 TAC4 SYMPK PLEKHA7 UBE2O COBL DDX42 HECTD4 EIF4A3
GPATCH4 ZNF43 NEDD9 PDSS2 HMOX1 CAMKMT LOC112694756 THADA XPR1 PROSER3 DIDO1 IGFBP4 RPLP0 SLC4A2 FOXK2 MRPS26 RPS4X NUP93 HIBADH RBFOX2 FRYL U2SURP PTRH2 KRT8 KPNA6
GNAQ NAA15 RUNX1 SDC1 RPL6 OLA1 PRKX ANKFY1 ITFG1 KPNB1 PKP4 SLC12A2 PHKB EIF4A1 PHF14 RPS16 DCAF7 DGKD SMAD5 TIA1 CYBA BICD1 NR3C1 GLIS3 ZNRF3
CMIP KIF4A UHRF1 VTA1 SMC1A MRTFB RAB11FIP1 AFG2A CCT3 EXOC5 MYL6 FUS KIF20B FGD4 SMARCE1 MUSK API5 PYGB NUDT5 PRKDC PCGF6 TRNT1 TUG1 CEMIP2 MAP4K4
ATE1 G3BP1 WNK1 GTF3C1 TBC1D5 TJP1 SEC62 TANC1 COX8A RNF4 KIF3B INO80E NHP2 SSRP1 PDE10A MCTP1 PMS2 HSPB1 ST3GAL3 FAU ACBD6 WTAP MYO19 MTIF2 NUP107
MBD4 MCM7 MSH3 PTGES3 B9D2 GCLM ABCC1 ALDH3A1 VPS29 SERGEF LNPEP HNRNPU ANXA2 NDC1 SAMD8 MLLT10 MYCBP2 PDCD11 D2HGDH SVIL ATP2A2 HECTD1 ANKIB1 DHCR7 NUCB1
PTPN13 NINL AGR2 UBE2N FLNA HSP90B1 GRIN2B STX2 CLTC CEP128 BLTP3A ADAM9 TNKS PBX3 TRAPPC9 ATG5 SLC35F5 PHACTR4 CDK5RAP2 PCNP DDRGK1 VPS13B SYT1 SPIDR KRT18
DNAH14 CREM RPL26 INPP4B MLLT3 MAP4 ACACB GNB2 MECP2 JAK1 ABTB3 WWC3 MAP2K5 SH3RF2 SNX1 CHLSN GPC6 ZSWIM6 MSL2 CHD9 RNF43 ABI2 IGF2BP1 COX6A1 SPIRE1
MARK2 TIMCC MBTPS1 KIAA1217 TRPM7 AREL1 KANTR CDC42BPA ATXN7L1 NOLC1 GOSR1 GPAA1 ABCB8 MAP4K5 SBF2 PIR PFN1 FRAS1 PPP2R2C SGCD PRELID2 RPS19 RPL37A MZT2A AATF
DYNC1LI2 PRSS23 EXOC4 S100A11 STK35 ACTN4 PA2G4 JPT1 PAFAH1B3 AOPEP EEA1 NDUFS8 NBEA SLC3A2 GTF2H3 SUCO CUEDC1 MAGT1 STIM2 SETD5 CEP120 EIF4E DNM1 FBXW11 DENND5B
EPHB2 NCBP3 THOC2 KLHDC10 PTK2 SENP1 TUBGCP2 MAP7 KIF18B VIM PARD3 FBN2 GRK5 FOXN2 UTP20 BRCA1 DENND11 RPL28 PUM2 AKR1B10 KANSL1 NAT8 TGOLN2 PPA1 PTPRM
DNMT1 CAMK2D JAG1 ZFAND3 POLA1 SIVA1 TLN1 ZNF148 KIF13A GARRE1 RGS3 RPL30 MGST1 TXN2 RPL4 DHFR KRT81 CGGBP1 SIK3 GPX2 MYO10 CLEC16A TMEM33 MORF4L1 TAGLN2
UQCRFS1 GPR39 USP9X UBE2D3 SHMT1 MED13L MAST4 RPS2 TBCD UCK2 ANXA11 NCAPG2 GAPDH GALNT15 NCOA2 SPATS2 EPS15 TMEM120B NSMCE2 ABHD3 PHLPP2 RAB10 TM7SF3 CDK13 SPACA6

Down-regulated or lower (500):
RBL2, MUC5B, CDC42BPB, RNF169, ADCY8, PPP3CC, PARD3B, PRPF6, SLC2A3, KRT7, GDNF, GSR, CLU, FNDC3B, HOMER2, ARID2, MPRIP, ANXA1, NUMB, RDH10, BICC1, SHLD1, SLTM, MAPK10, SREBF2,
BMPR2, SLC23A1, ARHGAP26, MYH10, POLR2A, ZDHHC17, APPBP2, PTPRA, CD63, LRRFIP2, HIF1A, TMC5, SQSTM1, ABCC3, KDM5B, PTGR1, CPT1A, TTC39B, WDR72, USP6NL, NFAT5, SMAD2, SEC23B, ATXN1, TBC1D8,
LMBR1, KDM5C, ELOVL6, MTHFD1L, KSR1, HNRNPC, PRKCA, HMGCS1, RAB3GAP2, RPS27A, RAD23B, CHCHD2, THSD7A, SRSF4, UBE2E3, FCHSD2, ATXN2, GTF3C2, XIAP, ZNF280D, OSBPL8, ELF3, PTPRK, TAOK3, RPS7,
RPS8, MAP3K2, BAIAP2L1, MKLN1, CNTNAP3B, AKT2, MCU, SLC39A14, CP, RABEP1, FCGBP, RUVBL2, TRPC1, SLC2A1, SPRED2, TGFB2, FLOT2, FAM114A1, SERPINE1, ARL6IP5, KDM4C, ABCC2, NR1D2, CPSF2, ATL3,
CLIP2, GGA2, TECPR2, PPP1R9A, IGFBP3, UNC93B1, RNF213, LAMB1, CACUL1, SLC25A2, TPR, ZNF207, DDB2, SELENOS, SRSF11, ATOSA, PPP1R10, TSG101, SRPK2, AHNAK2, LRCH3, ARTN, LPP, KLHL5, ABR,
RPL7L1, PPA2, RAPH1, TOM1L2, SPAG9, RPS20, CSNK2A2, BRWD1, DNAJC1, MRPS27, CUX1, ENSA, ANKRD30A, CRADD, CFLAR, MARK3, GLG1, ITGB5, GCNT3, PHC3, EMC3, SHANK2, GBE1, SKIL, CAMSAP2,
TGFBR3, RAB1A, PTPN12, PCDHB16, FAM107B, OPHN1, UBL4A, TXNRD1, SYAP1, SCMH1, AKAP12, MYO5A, GKAP1, CST3, APP, YAF2, GOLM1, CYSTM1, FBXO42, ERRFI1, ANAPC16, NUFIP2, SLC38A2, RANBP17, NCOR1,
PLAUR, CSNK1A1, EDEM3, MYLK, CRIM1, GFM1, UBR5, AVPI1, PCED1B, ADAM10, GPRC5A, PLA2R1, SFTPA2, UBE2L3, ATP1B1, ERCC6L2, DCAF5, MEF2D, PDS5A, RC3H1, EIF1, SUPT16H, SLC35B4, SCYL2, MAP2K4,
M6PR, NPAS2, ABCC4, MON2, EVA1C, SHLD2, PSMD12, RICTOR, CHORDC1, YWHAZ, GPATCH8, RSF1, RNASE3, TACC2, SLC7A1, MPHOSPH9, LTBP1, FRMD3, TLK1, ANO6, TNRC6B, TTC28, TAPBP, SIK2, FHIT,
CALCOCO2, LRMDA, CARD8, AZIN1, LRP6, PRKRIP1, RPAP2, MYO1B, ITGB1, TRIM33, ETFA, PDLIM5, PLCB1, NENF, ATRX, RREB1, UGDH, DSTN, NSUN4, LUC7L3, KIFC3, VPS53, FN1, TC2N, NOSIP,
CTDSPL, PDCD4, OGA, FAM168A, PLIN4, AKAP1, FGD6, GRAMD1B, DMXL2, DNAAF9, SEC23A, ARHGEF3, USP34, ARID1A, ULK2, ERP44, UBAP2, NEO1, USP36, LARGE1, MED29, ECHDC1, AKAP13, NTS, VRK2,
HUWE1, DPY19L1, TRERF1, GPD2, NTN4, PARP4, ZMYM4, OSBPL3, HDLBP, ENOSF1, DOCK4, CUL3, ARHGAP18, GTF2IRD1, NCOA1, IL18, HNRNPL, HPGD, CNTNAP3, SPECC1, SMARCB1, TTL, PCYOX1, TCF25, AP2B1,
PIKFYVE, ZSWIM7, BICDL1, IREB2, TNS3, GOLGB1, MORF4L2, FEZ2, GABRB3, EFL1, CYB5B, FARS2, BMPR1B, WWP1, ANKRD26, RFX7, ARHGEF12, GCNT2, TNRC18, SPTBN1, TMEM156, STK24, ASCC3, ARHGEF28, CACNA1D,
NBAS, VPS13A, LIMA1, TCOF1, CALR, ALDH3B1, EXT1, GRB2, ITSN2, CNTN1, RPH3AL, CCNI, SEC11A, LPAR1, PEAK1, DIAPH1, IFT43, MBTD1, SPAG1, ARIH1, GLS2, SPINT2, CCDC91, DST, UBE2E2,
TPM4, CTNNA1, ABHD17C, PLOD2, RIOK3, SCD, KIF1C, CPEB4, NPEPPS, CDC42SE2, SMCHD1, SUMF2, NCEH1, LYPLA1, LYRM2, PRKCSH, HELZ, PAPSS2, RRP12, RMND1, RAP1GAP2, TMEM165, TENT4B, PTP4A2, PXDN,
RPL23A, PPP3CA, P4HB, DGLUCY, SH2D4A, CHD8, TATDN1, CSGALNACT1, LPGAT1, HSD17B14, JMJD1C, MAP3K20, SSR2, ABHD12, LATS1, CSTPP1, MALT1, GATAD2B, CA12, ASAP1, CADM2, GOLGA4, POM121C, EML4, GPCPD1,
PPARA, PRKD2, KIAA0232, DKK1, RUFY2, ARFGEF1, TMEM131, SDCCAG8, PGRMC2, ANKRD44, TPT1, CLSTN1, ADGRA3, CORO1C, ITPR2, FTH1, SEC31A, SMYD3, TGFBI, SMG6, UBXN4, SPTY2D1, ARB2A, TFPI, DMTF1,
KPNA4, DOCK5, SPOP, LITAF, DAPK1, RNF19A, STXBP5, VSIG10, PPP1CA, LRP10, B4GALT1, MTCL1, POTEF, DUSP4, NRG1, CHMP1A, ANK3, SLC6A6, FOSB, BTRC, ZKSCAN1, PRTG, SLC4A7, CDS2, MBNL1,
IFT81, SPATA7, SOCS6, PLOD1, HIPK2, PRAG1, HIBCH, CALD1, KIAA1549, GULP1, SYT17, IARS2, CERS6, NT5C2, NR2C1, CNNM2, CCSER2, FBXL2, ARHGAP5, DZIP1, KMT2C, EFNA5, GOLM2, PRDX1, ALDH1A1,
KDM7A, JUP, WWOX, GSK3A, MTDH, TMEM164, MAML2, EHBP1, TRIM27, POC1B, CMSS1, ZNF33A, HSPD1, GFM2, SMOC1, NT5DC1, BMPR1A, FAM168B, PRKD1, PSMD5, ALCAM, REST, TLE5, THSD4, YTHDC1
